Organism: Homo sapiens
Source: Harmonizome dataset LINCS L1000 CMAP Signatures of Differentially Expressed Genes for Small Molecules
Set type: small molecule perturbation
Association: gene-small molecule associations by differential expression of gene following small molecule perturbation
Measurement: gene expression by L1000 assay

Increased expression (56):
- XBP1 (X-box binding protein 1)
- ALDH6A1 (aldehyde dehydrogenase 6 family member A1)
- VNN1 (vanin 1)
- MYC (MYC proto-oncogene, bHLH transcription factor)
- NFKBIA (NFKB inhibitor alpha)
- NIBAN1 (niban apoptosis regulator 1)
- STX1A (syntaxin 1A)
- PPOX (protoporphyrinogen oxidase)
- MAFF (MAF bZIP transcription factor F)
- AZGP1 (alpha-2-glycoprotein 1, zinc-binding)
- WARS1 (tryptophanyl-tRNA synthetase 1)
- BIRC2 (baculoviral IAP repeat containing 2)
- HSPA6 (heat shock protein family A (Hsp70) member 6)
- ANXA1 (annexin A1)
- ENC1 (ectodermal-neural cortex 1)
- ARHGEF2 (Rho/Rac guanine nucleotide exchange factor 2)
- GEM (GTP binding protein overexpressed in skeletal muscle)
- TAGLN2 (transgelin 2)
- FOSL2 (FOS like 2, AP-1 transcription factor subunit)
- ETS2 (ETS proto-oncogene 2, transcription factor)
- ATF3 (activating transcription factor 3)
- PTN (pleiotrophin)
- IFRD1 (interferon related developmental regulator 1)
- CLEC7A (C-type lectin domain containing 7A)
- NAMPT (nicotinamide phosphoribosyltransferase)
- DDIT3 (DNA damage inducible transcript 3)
- MAP7 (microtubule associated protein 7)
- CHIC2 (cysteine rich hydrophobic domain 2)
- TLR2 (toll like receptor 2)
- OPN3 (opsin 3)
- KLF4 (KLF transcription factor 4)
- LAMP2 (lysosome associated membrane protein 2)
- IGF2BP3 (insulin like growth factor 2 mRNA binding protein 3)
- ASNS (asparagine synthetase (glutamine-hydrolyzing))
- THBD (thrombomodulin)
- PARP8 (poly(ADP-ribose) polymerase family member 8)
- PRKAR2B (protein kinase cAMP-dependent type II regulatory subunit beta)
- AARS1 (alanyl-tRNA synthetase 1)
- CDKN1C (cyclin dependent kinase inhibitor 1C)
- KYNU (kynureninase)
- GPR37 (G protein-coupled receptor 37)
- CTH (cystathionine gamma-lyase)
- CYP51A1 (cytochrome P450 family 51 subfamily A member 1)
- GTPBP2 (GTP binding protein 2)
- TXNRD1 (thioredoxin reductase 1)
- SGK1 (serum/glucocorticoid regulated kinase 1)
- FGFR2 (fibroblast growth factor receptor 2)
- PILRB (paired immunoglobin like type 2 receptor beta)
- PLPP3 (phospholipid phosphatase 3)
- SWAP70 (switching B cell complex subunit SWAP70)
- ELOVL5 (ELOVL fatty acid elongase 5)
- ID1 (inhibitor of DNA binding 1)
- NPC1 (NPC intracellular cholesterol transporter 1)
- RTN1 (reticulon 1)
- GADD45A (growth arrest and DNA damage inducible alpha)
- CXCL8 (C-X-C motif chemokine ligand 8)

Decreased expression (33):
KRT7, PFN2, B3GNT1, FKBP10, DAPK1, CA12, GOLM1, HOXA10, LRP5, RPS11, ALDH1A2, METRN, 1060P11.3, ABCA3, MAL, HOXC6, CCNF, STK32B, PDLIM2, CEMIP2, KANK2, TACC3, PLK1, SUV39H1, PCLAF,
GNA11, PDGFA, TLCD3A, CD99, NT5DC2, CCND1, KCTD12, SLC16A3

Gene set: BRD-K25737009_-666_HEC108_6.0_h_40.0_um
